ciclosporin-602
Homo sapiens, Harmonizome dataset CMAP Signatures of Differentially Expressed Genes for Small Molecules

Set type: small molecule perturbation
Association: gene-small molecule associations by differential expression of gene following small molecule perturbation
Measurement: gene expression by microarray

Increased expression (99):
- TSPAN32 (tetraspanin 32)
- PI4K2A (phosphatidylinositol 4-kinase type 2 alpha)
- DENND2A (DENN domain containing 2A)
- SLPI (secretory leukocyte peptidase inhibitor)
- CD101 (CD101 molecule)
- RPL35A (ribosomal protein L35a)
- HSD17B3 (hydroxysteroid 17-beta dehydrogenase 3)
- TYR (tyrosinase)
- PLAC1 (placenta associated 1)
- WWOX (WW domain containing oxidoreductase)
- TP53I11 (tumor protein p53 inducible protein 11)
- CCDC87 (coiled-coil domain containing 87)
- ARVCF (ARVCF delta catenin family member)
- B9D1 (B9 domain containing 1)
- AQP3 (aquaporin 3 (Gill blood group))
- ITSN2 (intersectin 2)
- MAN1C1 (mannosidase alpha class 1C member 1)
- SEZ6L (seizure related 6 homolog like)
- SPTB (spectrin beta, erythrocytic)
- PAIP2B (poly(A) binding protein interacting protein 2B)
- HLA-G (major histocompatibility complex, class I, G)
- RNF41 (ring finger protein 41)
- ZNF473 (zinc finger protein 473)
- KIF5A (kinesin family member 5A)
- NR4A1 (nuclear receptor subfamily 4 group A member 1)
- NPAT (nuclear protein, coactivator of histone transcription)
- CEACAM1 (CEA cell adhesion molecule 1)
- FBLN1 (fibulin 1)
- RWDD2A (RWD domain containing 2A)
- PEX11A (peroxisomal biogenesis factor 11 alpha)
- HNF4A (hepatocyte nuclear factor 4 alpha)
- GLRA2 (glycine receptor alpha 2)
- RUNX1 (RUNX family transcription factor 1)
- RIMS2 (regulating synaptic membrane exocytosis 2)
- GOLPH3L (golgi phosphoprotein 3 like)
- PHF20 (PHD finger protein 20)
- ISG20 (interferon stimulated exonuclease gene 20)
- RORC (RAR related orphan receptor C)
- MED18 (mediator complex subunit 18)
- MSH3 (mutS homolog 3)
- ERCC4 (ERCC excision repair 4, endonuclease catalytic subunit)
- MNAT1 (MNAT1 component of CDK activating kinase)
- SLC43A3 (solute carrier family 43 member 3)
- ACRV1 (acrosomal vesicle protein 1)
- OLFM1 (olfactomedin 1)
- IL7R (interleukin 7 receptor)
- FCGR3B (Fc gamma receptor IIIb)
- C1QTNF3 (C1q and TNF related 3)
- TCL1A (TCL1 family AKT coactivator A)
- NTRK3 (neurotrophic receptor tyrosine kinase 3)
- CADM1 (cell adhesion molecule 1)
- GPR3 (G protein-coupled receptor 3)
- MGC2889 (uncharacterized protein MGC2889)
- AHCYL1 (adenosylhomocysteinase like 1)
- CASP10 (caspase 10)
- AIM2 (absent in melanoma 2)
- COMT (catechol-O-methyltransferase)
- ARMH3 (armadillo like helical domain containing 3)
- TMEM176A (transmembrane protein 176A)
- COL5A3 (collagen type V alpha 3 chain)
- FRMD1 (FERM domain containing 1)
- TNFSF4 (TNF superfamily member 4)
- MLN (motilin)
- LOC647070
- LGALS8 (galectin 8)
- GPRC5D (G protein-coupled receptor class C group 5 member D)
- CRYBG2 (crystallin beta-gamma domain containing 2)
- RECQL4 (RecQ like helicase 4)
- KIF16B (kinesin family member 16B)
- ZNF91 (zinc finger protein 91)
- MUL1 (mitochondrial E3 ubiquitin protein ligase 1)
- IL1B (interleukin 1 beta)
- KCNAB1 (potassium voltage-gated channel subfamily A regulatory beta subunit 1)
- ZNRF4 (zinc and ring finger 4)
- SH2D3C (SH2 domain containing 3C)
- MASP1 (MBL associated serine protease 1)
- STAC (SH3 and cysteine rich domain)
- SUSD4 (sushi domain containing 4)
- SEMA4G (semaphorin 4G)
- ZC3H12A (zinc finger CCCH-type containing 12A)
- VENTX (VENT homeobox)
- DRP2 (dystrophin related protein 2)
- EIF2AK2 (eukaryotic translation initiation factor 2 alpha kinase 2)
- STARD5 (StAR related lipid transfer domain containing 5)
- IFFO1 (intermediate filament family orphan 1)
- WDR48 (WD repeat domain 48)
- CPT2 (carnitine palmitoyltransferase 2)
- GYPB (glycophorin B (MNS blood group))
- NOX5 (NADPH oxidase 5)
- RAB11B (RAB11B, member RAS oncogene family)
- SLC1A4 (solute carrier family 1 member 4)
- CAMK1G (calcium/calmodulin dependent protein kinase IG)
- TRMO (tRNA methyltransferase O)
- AVPR1B (arginine vasopressin receptor 1B)
- MTUS1 (microtubule associated scaffold protein 1)
- MAGED2 (MAGE family member D2)
- IL2RG (interleukin 2 receptor subunit gamma)
- RRBP1 (ribosome binding protein 1)
- TTC3 (tetratricopeptide repeat domain 3)

Decreased expression (97):
- FAM131A (family with sequence similarity 131 member A)
- PMP22 (peripheral myelin protein 22)
- SLC28A1 (solute carrier family 28 member 1)
- ERN2 (endoplasmic reticulum to nucleus signaling 2)
- TARBP1 (tRNA guanosine 2 -O-methyltransferase TARBP1)
- KIR2DL5A (killer cell immunoglobulin like receptor, two Ig domains and long cytoplasmic tail 5A)
- PFAS (phosphoribosylformylglycinamidine synthase)
- FIP1L1 (factor interacting with PAPOLA and CPSF1)
- CEP131 (centrosomal protein 131)
- MINDY3 (MINDY lysine 48 deubiquitinase 3)
- TGFBRAP1 (transforming growth factor beta receptor associated protein 1)
- PIN1 (peptidylprolyl cis/trans isomerase, NIMA-interacting 1)
- CLPB (ClpB family mitochondrial disaggregase)
- ZKSCAN3 (zinc finger with KRAB and SCAN domains 3)
- METTL8 (methyltransferase 8, tRNA N3-cytidine)
- MOGAT2 (monoacylglycerol O-acyltransferase 2)
- SLC17A4 (solute carrier family 17 member 4)
- XAB2 (XPA binding protein 2)
- ALLC (allantoicase)
- PTDSS2 (phosphatidylserine synthase 2)
- PARVA (parvin alpha)
- EGFL7 (EGF like domain multiple 7)
- EPX (eosinophil peroxidase)
- QTRT1 (queuine tRNA-ribosyltransferase catalytic subunit 1)
- ITIH2 (inter-alpha-trypsin inhibitor heavy chain 2)
- MAST3 (microtubule associated serine/threonine kinase 3)
- MYL12B (myosin light chain 12B)
- TRIM8 (tripartite motif containing 8)
- VPS37B (VPS37B subunit of ESCRT-I)
- TCIRG1 (T cell immune regulator 1, ATPase H+ transporting V0 subunit a3)
- KRI1 (KRI1 homolog)
- MAD2L1BP (MAD2L1 binding protein)
- GPATCH1 (G-patch domain containing 1)
- DENND4C (DENN domain containing 4C)
- MEX3C (mex-3 RNA binding family member C)
- TSC22D4 (TSC22 domain family member 4)
- XPA (XPA, DNA damage recognition and repair factor)
- HPSE (heparanase)
- TMEM131 (transmembrane protein 131)
- HHLA1 (HHLA1 neighbor of OC90)
- ZNF354A (zinc finger protein 354A)
- MTARC1 (mitochondrial amidoxime reducing component 1)
- C10orf88 (chromosome 10 open reading frame 88)
- LRIG1 (leucine rich repeats and immunoglobulin like domains 1)
- ERF (ETS2 repressor factor)
- EMILIN2 (elastin microfibril interfacer 2)
- COLEC11 (collectin subfamily member 11)
- GPHN (gephyrin)
- ECT2 (epithelial cell transforming 2)
- RCOR3 (REST corepressor 3)
- CWF19L1 (CWF19 like cell cycle control factor 1)
- BRIX1 (biogenesis of ribosomes BRX1)
- MOB3B (MOB kinase activator 3B)
- PCYOX1 (prenylcysteine oxidase 1)
- PHF21A (PHD finger protein 21A)
- PWP2 (PWP2 small subunit processome component)
- DGCR11 (DiGeorge syndrome critical region gene 11)
- FBXL15 (F-box and leucine rich repeat protein 15)
- IGFBP6 (insulin like growth factor binding protein 6)
- CRY1 (cryptochrome circadian regulator 1)
- TMEM50A (transmembrane protein 50A)
- ZNF394 (zinc finger protein 394)
- TEDC2 (tubulin epsilon and delta complex 2)
- PRSS53 (serine protease 53)
- PPCS (phosphopantothenoylcysteine synthetase)
- SNRNP35 (small nuclear ribonucleoprotein U11/U12 subunit 35)
- IL2RB (interleukin 2 receptor subunit beta)
- GABRR2 (gamma-aminobutyric acid type A receptor subunit rho2)
- JOSD1 (Josephin domain containing 1)
- RAPGEFL1 (Rap guanine nucleotide exchange factor like 1)
- NMNAT2 (nicotinamide nucleotide adenylyltransferase 2)
- PACC1 (proton activated chloride channel 1)
- TMOD3 (tropomodulin 3)
- NXN (nucleoredoxin)
- SNX6 (sorting nexin 6)
- AMDHD2 (amidohydrolase domain containing 2)
- FBXO2 (F-box protein 2)
- OR10H3 (olfactory receptor family 10 subfamily H member 3)
- PADI1 (peptidyl arginine deiminase 1)
- OLFML2B (olfactomedin like 2B)
- UNC93B1 (unc-93B1 regulator of TLR signaling)
- VWA1 (von Willebrand factor A domain containing 1)
- RRP1 (ribosomal RNA processing 1)
- CLCN2 (chloride voltage-gated channel 2)
- ATF7IP2 (activating transcription factor 7 interacting protein 2)
- AKIRIN1 (akirin 1)
- HOXC4 (homeobox C4)
- SLC7A7 (solute carrier family 7 member 7)
- INTS13 (integrator complex subunit 13)
- MYO1D (myosin ID)
- UBXN2B (UBX domain protein 2B)
- DSCAM (DS cell adhesion molecule)
- RFWD3 (ring finger and WD repeat domain 3)
- PLCD1 (phospholipase C delta 1)
- MKLN1 (muskelin 1)
- KIFC3 (kinesin family member C3)
- NMU (neuromedin U)
